Organism: Homo sapiens
Source: Harmonizome dataset LINCS L1000 CMAP Signatures of Differentially Expressed Genes for Small Molecules
Set type: small molecule perturbation
Association: gene-small molecule associations by differential expression of gene following small molecule perturbation
Measurement: gene expression by L1000 assay

Increased expression (78):
1060P11.3, AEBP1, AQP1, AREG, ASPN, BLNK, BTK, CALD1, CALM3, CASP1, CAV1, CCN5, CD36, CD52, CD74, CD9, CD93, CDH11, CDKN1B, CDKN2A, CILP, COL10A1, COL11A1, COL4A1, COL5A2,
COMP, CPA3, CRABP1, CRABP2, CTBP2, CTSK, EIF4G1, ESR1, EVI2A, FBLN1, FBN2, GALNT3, GAS6, GPNMB, H2AC6, HTRA1, IGFBP5, IGFBP7, IL7R, IPO13, KIAA0753, LGALS4, LOXL1, LRRC15, MFAP5,
NAT1, NCF4, NEAT1, NOTCH1, NTRK2, PBX3, PCK1, PDGFRL, PLVAP, RCBTB2, RGS5, S100A8, S100A9, SELENOP, SEMA3C, SERPINB2, SERPINF1, SFRP4, SLC7A8, SPARC, SPARCL1, SULF1, THBS2, TIMP3, TMT1A,
TRIM2, WT1, XIST

Decreased expression (24):
APLP2, FABP5, RRAS2, MMP7, ACTN1, TGFBI, TENT5A, AKAP7, DKK1, PLAC8, SLC7A11, SCD5, GCLM, GRIA2, TGM2, REEP1, HEBP1, FHL2, UBE2S, IGFBP6, CHMP4A, C6orf62, CDH2, AKR1C2

Gene set: BRD-K69159985_-666_HEPG2_6.0_h_10.0_um
